Organism: Homo sapiens
Source: BioGRID ORCS
Library: Avana (CRISPRn, knockout, Cas9)
Format: Pool, negative selection
Genes scored: 17670
Analysis: CERES
Hit criterion: Score.2 (FDR) < 0.05
Study: Meyers RM (2017), PMID 29083409

Hits (1946):
RAN PSMB6 BUB3 SS18L2 RPL12 PSMA3 POLR2L RPL37 RACK1 DPAGT1 PSMB3 TXNL4A EEF2 AIRIM PSMD7 SARS1 WEE1 ZMAT2 CDC16 TBC1D3C MMS22L CDCA8 FARSB RPL23 SNRNP200
SNRPD1 POLR3K CCT3 MYC RPL9 CHAF1B PSMD14 RPS13 EIF2S1 GINS2 SPC24 RPS11 RPS20 POLR2I RPL4 SF3B4 POLR2J RFC3 NCAPG MED11 COPB1 CDK1 KIF11 PLK1 CDC45
CDC123 FAU HAUS1 KPNB1 PAFAH1B1 NIP7 TRMT112 ANKLE2 ATP6V0C SRSF2 DBR1 CDK7 SFPQ SF3A1 RUVBL1 RPP21 ETF1 SNRPF POLD3 EIF3A MED30 PDCD2 CIAO3 DONSON RNPC3
ESPL1 PRPF8 INTS3 LONP1 PCNA PSMA6 WDR82 POLE2 PRPF19 COPG1 SBDS XPO1 HSPE1 NCBP2 POP5 RPL11 SMU1 LRR1 PRELID1 DNAJC17 PSMB4 HNRNPK RPA2 POLR1C RPS25
HNRNPH1 DAD1 CDC7 RUVBL2 TCP1 RPS3 EIF3G FBL LSM2 DDX49 LETM1 NEDD1 UTP4 PPWD1 RPAIN SCAP WDR43 VCP CDC27 SNAPC1 CCT4 SYS1 H3C15 XAB2 SNRPB
COPS6 PCBP2 DYNLRB1 VPS25 POLR3A ZPR1 RPS9 RNGTT DUT PHF5A ATP6V1B2 NFS1 RBM8A SNAPC3 POLR2A TARS1 RPS29 SNRNP25 ANAPC11 RBM22 LUC7L3 PSMB5 PMPCB CHERP TOP2A
DDB1 POLR2D CENPW SRSF7 POLR3H U2AF2 COPA PSMD4 NACA PSMD6 RPLP0 IARS2 CDC20 PSMA1 PDCD11 PRPF31 SRSF3 AARS1 CDC23 PSMA5 RRM1 CRCP SRP14 HEATR1 THAP1
YARS1 MAK16 ZNHIT2 PPP1R12A RPS6 MDN1 SRSF11 PSMG4 BUD31 RBM25 EXOSC8 PSMA2 CHEK1 SRBD1 SNAPC5 SMC2 TAF6 DHX37 SNRPE TSR1 RPL31 AFG2B ARMC7 RPL10A PSMA7
PSMD3 TBC1D3H SUPT6H SMG1 ELOB TIMM10 GTF3A XRCC6 CUL1 DDX56 MASTL GSPT1 TBCB KIF18A RPL7A ALDOA MTREX RPS28 NOL10 SNRPA1 CHMP6 HINFP NDC80 DDX41 RRN3
SOD1 INTS11 SF1 PSMG3 HSPA9 RPL17 SNRPD2 ATP2A2 HSPA5 DHX8 RRM2 MED8 HYOU1 TUBGCP2 YARS2 ATP6V1F RPS15A GPN3 LSM8 EIF4A1 EIF5 TUBB CPSF4 RFC2 NUS1
AK6 TIMELESS RABGGTB RPLP2 SDE2 KANSL3 POLE PFDN2 UTP15 CDC5L FXN RPS27A OSGEP PUF60 TXN GEMIN5 CNOT3 KIF23 GUK1 POLR2C RPL8 INTS9 NELFB ALG2 NUP93
ATP6V1A SF3A2 NOC3L RPL27 SF3B5 RPL24 MTBP RPS8 POLR2B RSL24D1 WDR74 DTL NARS1 RPA1 BUB1B RPS16 TRAPPC1 TUT1 RPL5 MED6 NUP205 HNRNPC GPN1 POLR3B RBM39
CCNA2 CHMP4B ZBTB11 PRIM1 IMP3 PELP1 RPS19 BIRC5 YJU2 CTCF RACGAP1 UBL5 RPL3 SF3B2 RPL18 RMP64 PRPF38B CIAO1 COPS5 UBE2N POLR1A PSMC3 ATP1A1 PCF11 NCBP1
LTO1 MARS2 POLR2E KARS1 PPP2R1A CACTIN CCND1 IK RPL19 RCC1 SNRPG ISCU SMC3 SAP18 SF3B1 PSMG1 PMPCA VHL DDX47 SEC61A1 PDRG1 GINS1 SF3B3 RPL35 YRDC
NUP43 ATP6V0B BRF2 DHX33 EIF3E CCT2 DCTN6 ROMO1 GPN2 SUPT5H WDR5 HAUS5 ARCN1 CDT1 NIFK SNW1 PRPF38A SMC4 FERMT2 NSF CHMP5 CRKL EIF3CL CWC22 SNAPC2
TRIAP1 CHAF1A CENPK GTF2B FEN1 NUDT21 CLNS1A INTS5 CAPZB COPB2 EPRS1 GARS1 ACTL6A UBE2M UTP20 PAM16 THOC3 TOMM40 USP5 ACTR2 AURKB FNTB CENATAC QARS1 EIF3B
RPAP1 CARS1 WNK1 PRMT1 EIF3I AQR CHMP2A TRRAP MFAP1 SBNO1 MCM7 CIAO2B RPL32 PAK1IP1 WDR77 SNU13 RPP30 BUD23 NUP133 LYRM4 INTS4 PSMC5 MARS1 DYNC1H1 MED26
POLR2H KRI1 PPP1R8 RPL7 TAMM41 POP7 SLU7 CKAP5 EIF6 MIS18BP1 IARS1 RPN2 LSM7 TAF5 RPL14 MCM5 RPS14 NEDD8 DNAJC9 RPS3A RPL18A PRMT5 DDX23 ALG11 ELP1
CFAP298 SENP6 SLC39A7 NOP58 EXOSC10 RGPD6 ST20-MTHFS COG3 NOL6 NOC4L NAA50 GTF2A2 RTCB PMF1 ORC6 BRIX1 DYNC1I2 BORA MAD2L2 ELP5 TRAPPC4 NUP85 PSMC2 ARL2 PRC1
PSMC6 CDK9 PHB1 EIF1AD EIF4A3 KANSL2 SMARCB1 MRPL57 TRAPPC3 RAE1 TAF1C WBP11 SLC7A6OS ANAPC2 NRF1 PPP1R2 ATP6V1G1 HNRNPM RPP40 FBXO5 SF3A3 TBCA PELO SAE1 SMG6
CDC42 ARIH1 RPL26 DCTN5 RAD9A PSMA4 SON CTDP1 USPL1 GGPS1 TNPO3 H3C13 EWSR1 WARS1 TINF2 GTPBP4 ECD SAP30BP RABGGTA DDX24 SNRPD3 MED17 TTC27 FCF1 SPOUT1
RFT1 ZNF830 RPAP2 MCM2 SNRNP70 WDR18 GAPDH ERH RPL23A URI1 EMC3 URB1 EEF1A1 EIF3M PRPF3 FOXD4 TAF7 USP36 WDR75 CDC6 CSNK2B CHORDC1 EIF3H EXOSC6 HSPD1
NCAPD3 HDAC3 RPS17 DDX55 SOD2 RPL27A CDCA5 DPH3 H2BC11 RPS2 TERF2 EIF2B2 MSTO1 UFD1 RPS24 TONSL PABPN1 BYSL NAA15 BMS1 NOL9 RPN1 EIF2B3 UBTF CCNH
NUF2 DHDDS MRGBP FMC1-LUC7L2 PHB2 CDC40 MRPL33 PKM TRNT1 RAD51 NOP9 DDX10 METTL3 NOP16 VARS1 EXOSC4 UTP3 CENPH RRP12 SCFD1 BUD13 PRPF6 DHPS RSL1D1 MIS18A
ELP3 POLD1 MVK CTU2 RPL6 CLTC HAUS6 CHCHD1 DHX15 KTI12 RPS12 MTOR SSU72 ANAPC4 ILF2 RBBP6 CRNKL1 TSC22D2 FAM86B1 PTPMT1 NCAPG2 TRAPPC8 ALG1 RBBP8 YKT6
TTI2 TMED7 DDX54 NOP10 SNRPC INTS7 CINP METTL16 U2SURP ZMAT5 RBM17 ANAPC1 TELO2 CPSF1 MRPS21 MRTO4 UFM1 SRP54 KRR1 MMS19 EP400 NVL ISY1 SPC25 SSRP1
HIRA SMN2 WDR3 EIF3D TARDBP SRRM1 MCM4 RPL36 ANAPC15 PSMB7 BARD1 ANKRD20A2P PFDN6 CIAPIN1 CNIH4 GRPEL1 RAD21 DDX42 KRAS TFAM TICRR TOMM22 RRP15 C19orf53 TPT1
NOB1 ECT2 CSTF1 POLR2F RNPS1 TLN1 GRWD1 MED9 ZNF207 PPA1 DTYMK CPSF2 CDK2 ELP6 DMAP1 VIRMA NOP2 CPSF3 EEF1G POLR2G KRABD5 EXOSC2 CLP1 BRD4 SACM1L
IPO7 SRP72 SASS6 WDHD1 IMP4 HMGCR VPS4A RPS5 AURKA POLR2K SUPV3L1 NMD3 THOC7 RBM48 CCDC86 NAT10 PSMD1 WDR1 CDC37 DARS1 EBNA1BP2 RIOK1 EFL1 CHD4 UBA2
SRSF1 SEC13 NRDE2 RPL13 MRPL21 RBBP5 NUP88 ATP6V1E1 KIN RBM28 SYF2 PWP2 MPHOSPH10 VPS18 ALG14 HARS1 AFG2A SHQ1 BRCA2 PCBP1 EFTUD2 RPL38 TBCC ITGAV ZNG1B
TPR SNRNP40 ZNF676 POLR3D PRKRA SEM1 BCL2L1 RBM14 ATL2 METTL17 CUL2 NAPA IPO9 RPS15 RPP14 MRPS11 PPP4C U2AF1 CNOT1 RPLP1 WDR55 RBM19 COPZ1 PRPF40A PSMB2
NPLOC4 SGO1 NHLRC2 CSE1L MED22 PTPA DR1 PSMD13 THAP11 ACTR8 ILF3 UPF2 H2AC20 POLR3E ERCC2 HAMP AGAP6 NOTCH2NLA CCT5 TOPBP1 ELMO2 PGD SKA3 XRN2 UBE2I
KDM2A MNAT1 NUTF2 GBF1 NDUFAB1 RRS1 TARS2 ATP5F1B NSMCE3 SMNDC1 PI4KA NUP62 LSM3 CMTR1 RIOK2 HMGCS1 MRPL43 UTP18 MRPL34 SNRNP27 PTK2 DNM2 WDR12 EIF3F MED4
UBR4 NPAT TBL3 EIF2B4 NFYB TMEM258 GTF2E1 RTF1 ZC3H8 PPIL4 POTEG TUBGCP4 RAD51D PTPN23 YEATS4 GTF3C1 FAM25G RNMT EXOSC1 NFYC ATP5ME NOP14 GTF2F2 RPS18 HSPE1-MOB4
TMA16 EPC2 PSMD11 BCLAF1 USP8 ESS2 NUMA1 TFIP11 TTI1 POLR1H TAF8 MRPL4 BOP1 DNAJC8 ELL PSMD12 CDAN1 MRPS23 SUGP1 COPS3 PGS1 MED29 PPAN SART3 CENPC
GLE1 MTPAP GINS3 NOL7 MED28 SETD1A RPSA RPL15 PPRC1 NUDT4 PTCD3 PAXBP1 PSMD2 MRPL16 CTNNBL1 WDR46 MCMBP TUBGCP3 RBBP4 METTL14 YJU2B NPIPA1 HNRNPU DSN1 CDIPT
ELOA3BP RPA3 NCAPH SYMPK RPL37A NUDC PYROXD1 LRPPRC ARGLU1 MIPEP VMP1 COPE MLST8 POLR1F POLR3F CYCS LSG1 RFC5 HAUS4 FGF10 GFER NAE1 HYPK RANGAP1 RANBP2
RPS23 IPO11 CPSF6 AHCTF1 UTP23 OTOP1 DNAAF10 SGF29 NUP107 STRAP DOLK RAD17 PIK3C3 SUGT1 CHCHD4 PPP1R10 SDHC NOP56 COPS8 C9orf78 RUMY2 DCLRE1B TRAPPC11 EXOSC3 PNPT1
ESF1 NRBP1 NLE1 CCT6A SRSF10 UBA5 FIP1L1 SRFBP1 CENPN VPS13D INCENP ACTR1A GCN1 OIP5 XRCC3 BANF1 DIS3 TSEN54 SCD ATP5MF NUP160 ZNF559 PFN1 RPL17-C18orf32 COPS4
POLR1B TAF1D ARGFX SART1 PPP6C CFLAR KAT8 PPP1R15B LARS1 ACTR6 GLRX5 THOC1 DDX27 GTF3C6 BRF1 TANGO6 VPS33A MBTPS1 DNAJC11 MCM6 CMPK1 SNUPN PPP1R7 COX17 LAMTOR4
SPCS2 CD2BP2 DENR NAA25 TTC4 VPS41 INTS6 MYBBP1A THG1L URM1 METAP2 C1QBP MRPL27 TOP3A TUBG1 CMIP RRP7A MRPL49 GOSR2 PNN UQCRH VPS28 PFDN1 DDX20 INTS1
MRPS34 HARS2 MED19 GTF2E2 SNRNP35 OR7D4 SPCS3 FBXO42 NR2C2AP SMG5 XRCC5 PRPF4 PHAX NDUFS5 CCT8 SEC63 ZNF492 H2BC4 PPP2CA CDK4 CCAR1 TRA2B PLA2G10 GMPPB OR4F4
TPX2 SEC61G HAUS8 UBE2D3 ADAT2 ATP5F1D RPL41 TRAIP TP53RK CCNB1 GLRX3 RARS2 POLR1E DCTN2 FDXR SPTSSA RPL34 PES1 PSMG2 NCAPD2 TEX10 ATP5F1E EIF4E DCTN3 GMNN
NXF1 NUBP1 MRPL38 NUP214 TRAPPC5 TUBA1B COX7C RBMXL1 MRPS12 NUP155 LINC03124 NAF1 MRPL10 DDOST UPF1 E4F1 MRPL32 ATR PRRC2A GEMIN6 DDX51 NOL8 PLK4 GINS4 GOLGA6A
AKIRIN2 COPS2 BCAS2 RPS27 ANAPC5 MED18 NBAS NOP53 DIMT1 NHP2 AQP7 PAF1 TPI1 PTBP1 VPS51 UBA52 CEP131 GRB2 PGAM1 H2BC13 STIL YY1 BOLA2 SNIP1 UBR5
ZFC3H1 PLRG1 EEF2KMT LSM4 MRPL41 PRKRIP1 NDOR1 TOP1 REV3L VMA22 MRPL18 POLA2 SRCAP TSEN34 MRPS18B TUBGCP5 PCID2 SEH1L MOCS3 PPP6R3 AFG3L2 GEMIN4 PDCD5 RPAP3 OSTC
MCM3 WDR70 BCAR1 COX15 AHCY SUPT16H GNB1L RCOR1 DDX59 RPE PSD4 EXOSC7 ZNF574 GNL3 TRPM7 STX5 ANLN CCDC174 TIMM23 ICE2 GSTT2B CWF19L2 ZNF407 POLE3 TTC1
PABPC1 ISCA2 INTS12 JAZF1 TFRC HLA-C FAM32A UBA3 EIF4B RCL1 THOC5 MRPS6 TIMM29 NKAPD1 CFDP1 CCDC59 PPIH NSMCE1 DDX19A NCKAP1 YTHDF2 CYP2A13 TIMM13 ZBTB35 IPO13
MEPCE CEBPZ LSM6 EXOSC5 NUP98 NBPF11 NUP54 NDC1 MRPL53 ANAPC13 PSMD8 CHMP7 SULT1E1 IFITM3 PWP1 MED1 ABCF1 ACTR10 ERAL1 RAD51C UBE2L3 RPF1 ARF4 UQCRFS1 SPATA31A6
RBAK-RBAKDN RTF2 ZNF382 USE1 TSFM SKIC8 USP7 ZNF254 SRRM2 BRK1 NCAPH2 E2F6 TAF10 OGA CDC73 TGS1 EEF1B2 SDHD GTF2H1 ELP2 PPP1R11 H2AC4 POLD2 SNAPC4 DBF4
CASC3 SMC5 GTF2H4 DDX11 ABCE1 ING3 WDR7 MRPL35 KCMF1 UROD TSG101 EML2-AS1 KIF2C KRTAP5-7 FNTA PPARGC1B RPTOR HMGN2 PRELID3B POLQ KLC2 DHX9 TICAM2 SMIM7 TOE1
TSPYL5 SKA1 TCOF1 NDUFB8 ZNF687 PSMC1 PSMB1 PDAP1 HAUS3 CENPT UFL1 KATNB1 TIMM22 MED7 EIF3J ZW10 LTV1 PFDN5 CCDC6 NOLC1 MAT2A CHMP3 NAA35 CDK11A RNF31
WTAP ARPC4 CFAP20 MVD CSTF3 MRPL54 PPIE TERF1 TRMT5 POLR3C ZCRB1 EIF1 RNF8 METTL1 PALB2 TUBGCP6 LENG8 PDCD7 NDUFB10 ATP5F1C MAU2 TM7SF2 RAC1 NUP153 ZNF284
GPX4 MRPS22 SURF6 ITGB5 H2AX SFR1 MRPL39 PPP1CA SRP68 AAMP LCE1C XPO5 TAF2 KRTAP4-2 NUCLEOLIN ZNHIT3 H2BC6 PHF12 ZFP90 SARS2 NPB RNF20 GTF2A1 ZNF442 MCL1
MAD2L1 SIN3A TUBA1C TACC3 DDX21 NUBP2 SREBF1 GEMIN7 EIF4G2 EGLN2 GNL2 TTF2 EIF5A COQ4 MRPL55 GOLGA8K PPIL2 CCNK BRCA1 PPP4R2 MRPS14 TBCE TXNRD1 CSNK1A1 RHOQ
PSTK SLC35B1 BAP1 SNF8 SEC61B STX18 TIMCC 729574 SLC7A5 ZFP69B DOCK7 APOC1 PPIA MRPS7 FARSA CYB5B YBX1 WDR48 ZNF253 MOG TIPRL TIMM44 NBPF3 HSCB BUB1
MRPS9 TBCD USF2 KLHL11 UBAP1 DERL2 KANSL1 PHLDB3 CRIPTO GPR179 EIF2S2 MRPS5 CEP192 SRPRB RNF168 WDR24 SYT15 DOHH NOM1 DLG1 CLSPN EMC7 YEATS2 MSRB1 GAR1
TRAPPC6A TSLIG3B WDR25 MYCBP SFSWAP NDUFA11 SDHAF1 TOMM20 OR4N2 SPDL1 NSA2 GTF2H2C RTRAF OSBP PREB ORC1 EARS2 KNL1 NDUFA6 CADM4 GET3 CNOT9 ZNG1E MRPS27 MRPL12
GTF3C2 MAX PRDM10 SKP2 DNAJA3 RPS7 LAMTOR3 RPL7L1 EPN3 EIF2B5 SRRT DDX18 QRSL1 MYH9 CHTF8 CNOT2 DNAJB12 SEC16A TEDC2 ZRANB2 H2BC18 MIS12 ZNF217 BRD2 KAT5
RNF4 FAM229A TRAF2 ACD ZNG1C ICE1 DDX5 IFT70A STON1-GTF2A1L POU5F1B COA7 WASHC3 MRPS16 YPEL1 PNKP NOL12 LSM11 SETDB1 ZNF763 ABCG1 TMSB10 CTR9 LAMTOR2 TSEN2 RNF40
ETHE1 LIMS1 VMA12 ELAC2 TRIM49C NASP DHX29 PDCD6 TUBB8 HUS1 PSME1 COQ2 GPS1 OXA1L CXXC1 HAX1 ALG1L1P TWNK DHX16 DLG5 ZSCAN20 STRN CENPE EIF3L OPA1
GTF3C4 ANKRD22 GGTLC2 TNNT2 ZNF658 NDUFB4 NOL11 GFM1 ZNF638 SKP1 UTP25 MRPL44 AP1G2 ABHD11 PPIL1 MRPS24 INO80 HOXD11 RRP1 ACSL3 EIF2B1 FRG2 RBM18 PRORP PDS5A
ILK C19orf25 MRPL46 LTB4R2 GSTM4 LCMT1 PEF1 RTTN ST20 INTS10 MED10 NIPBL STN1 MRPL15 DDX6 MCM3AP UCHL5 FANCF NUCB1 MUS81 ANKRD36 TFB2M HNRNPL NPM3 DPF2
NPIPB6 PITRM1 EGLN1 MRPL50 UTP11 GPATCH1 NAA20 RPF2 ZNHIT6 OR11H1 CNN2 MRPL17 NPIPB5 ZNF468 DHX36 ANKRD49 DNM1 C1orf74 ARHGAP11B WDR62 ANP32E PDE4DIP LENG1 COG1 MRPL48
CBX1 RPP38 NELFA TMEM127 UBQLN4 MZT1 ARPC3 PCYT1A HJURP DOLPP1 OR5K2 MRPS26 ANKRD11 MRPS30 TMX2 SEPHS2 RABAC1 MYO1H POLR1G HGS MRPS35 EMC1 RFC4 CRLS1 URB2
DPM2 MRPL9 CPNE7 ZNF236 PC TIPIN ZC3H18 ISG20L2 OR1J1 BCDIN3D IFITM2 MTRNR2L8 RELA ZFAND5 FTSJ3 SNRPB2 OR1E2 UQCRC2 SRP9 RCC1L MRPL45 GALP RHOA IRX3 TADA2A
POP1 OVCA2 CHCHD2 NPEPPS JMJD6 NDUFB6 EXOC4 MANF RBM4 STRIP1 COG8 SRF ZNF155 NUFIP1 MRPL20 TVP23C YTHDC1 KIF18B PPP1CB NDUFB7 DDX46 DMKN ATP5F1A SLX1A ASB4
ZSWIM7 MDC1 FLII ATPAF2 PABIR1 CLASRP MRPL28 DAP3 USP10 NUP35 UQCRC1 HOXC10 EID2 SMG7 DDN PUM1 AARS2 NPM1 TRMT10C PKMYT1 CHTOP HES7 CYB5R4 RTN2 CDK12
NDUFAF8 NBPF15 FAM133B PSMC4 ANKRD18A UBE2S NMT1 MRPL37 CYC1 UQCRQ IGFLR1 TAF6L ZNF33B SYNPO2L SLC30A9 WHAMM FDX2 STUB1 VRK1 EAF1 PLGLB2 MSL1 ZNF14 C17orf58 TPRKB
CSDE1 EMC4 PARN ENO1 ATXN7L3 ZNF283 PRAMEF6 INS HEMK2 RSRC2 COG2 ASF1B MRPS31 OPN4 MED20 UBFD1 GLMN CS TBC1D3B RARS1 KIFC2 RAD1 NOPCHAP1 NDE1 H2AZ1
EPOP FNBP4 UBA6 BDP1 INTS14 TTK CYP26A1 WDR83 ACIN1 TEN1 XRCC2 NCOA4 SRP19 DPM3 KRTAP4-7 HECTD1 SARNP GCSH KDSR ARFRP1 SMARCA4 PIGH ATP6V1H FOXD3 ATP5MG
OR4K1 NDUFS2 METAP1 WAC WDR88 EAPP RBM42 GPRIN2 MRPS18A NDUFS3 FARS2 FAHD2A ATP6V1D UNC45A TSLIG3C INTS8 RPS19BP1 ELP4 RABIF GJA3 PARL PPM1E GTF3C5 OR2T3 POLE4
RPUSD3 ZNF816-ZNF321P RPS21 C12orf56 UFSP2 POLG2 MARCHF9 HNRNPA0 STAT5A TMEM82 KLC3 CBLL1 FNDC10 DPH2 BCS1L BLOC1S3 TPP2 OR3A3 SSB DNTTIP2 CDRT15P3 SLC25A3 HS6ST1 LRRC37A3 CATSPERG
GTF2H2 BANP ASCC3 TMED2 LARS2 YAP1 CENPA DRD5 DPPA5 VARS2 COP1 ZCCHC9 CLK2 VPS37C EXOC3 EDC4 MEX3A FSAF1 CDK6 H2BC14 SLC25A28 NAPG PCNX3 PTAR1 FIS1
KLHDC8A MRE11 ODR4 WWTR1 JUN DICER1 PSG8 GTF2H3 XRCC1 SDHAF2 NAGLU KMT2B CBLN1 TBC1D28 TIMM9 SINHCAF MAP3K7 PPIAL4D KIF20B CHKA TIPARP PGLS ABT1 NPIPA5 NDUFS1
PIAS1 WASHC2C KRTDAP ALYREF PRODH2 GRK2 USP1 PXN VPS72 P3H4 MCM10 PDPK1 GPI RPL26L1 ACTR5 PIK3R4 MKNK1 DDTL MRPS2 KRT10 C1D STX10 POP4 COX5B PFDN4
SRRD DRAP1 ABHD13 EEF1E1 DNMT1 ATF4 VPS37A ARHGEF7 ORC4 USP37 B4GALT3 LARP4 NOC2L YPEL5 DDX52 SMARCE1 ATPAF1 SLC25A48 CDH5 CEP85 ACTB SEC62 SCO1 EIF4G1 AVEN
DDX39B TRUB2 NFATC2IP NEK2 SMARCA5 TAF12 AKIRIN1 FOXM1 ZNF555 DPY19L2 TCERG1 CR1L DHODH ALG8 ATP1A3 TWF1 POLRMT UBAP2L TMEM167A LIN9 EXOSC9

Screen: Cell-essential genes in HOP-62
To identify gene hits at an FDR < 0.05, ORCS estimated FDRs for the CERES Avana dataset using customized gold-standard positive and negative sets of genes. The custom positive set included genes essential in at least 90% of cell lines in both the CERES Avana dataset (PMID:29083409) and the 10 lines included in Bertomeu et al. (PMID:29038160). The custom negative set included genes essential in zero cell lines from one of the two datasets and in <=10% of the other dataset.
Cells: HOP-62 (Non-Small Cell Lung Adenocarcinoma Cell Line)
Setup: Timecourse, 21 Days
Phenotype: cell proliferation
